CPC015 MCF7 24H-glimepiride-10.0
Homo sapiens, Enrichr library LINCS L1000 Chem Pert

Set type: genes differentially expressed after treatment with a drug or compound
Resource: https://clue.io/

Up-regulated or higher (9):
BTF3P11, CD3E, ITM2B, MACF1, MROH9, NR0B1, NR0B2, PRSS23, RELB

Down-regulated or lower (21):
IFT81, DOCK6, GYS1, MOG, CLN3, ZNF79, COL8A1, ZNF83, CD81, RAI14, WDR83OS, PRB1, CEBPE, ZNHIT2, P2RY13, GNG11, DHRS2, HCG4B, ZNF821, ZNHIT6, DDX19A
